Set: GSE186810,GSE186813 7 V 0 FURIN MOUSE
Species: Mus musculus
Database: Enrichr library RummaGEO DrugPerturbations 2025
Study: GSE186810, GSE186813
Set type: genes differentially expressed after treatment with a drug or compound
Resource: https://rummageo.com/

Up-regulated or higher (939):
Nup188 Smyd5 Qsox2 Ppfia1 Cycs Dmwd Ppil3 Snrpd3 Senp5 Mfsd2a Isg20l2 Rnmt Rrn3 Atp10a Gucy1a1 Hk2 Mat2a Ctps1 Mrpl46 Dhx29 Slc19a1 Utp4 Prmt3 Utp25 Pdzd8
Aig1 Pa2g4 Ddx10 Mapk6 Ifrd1 Usp44 Cars1 Exo1 Cldn12 Usp39 Nars1 Klrk1 Dock5 Phf6 Spout1 Ube2f Uchl5 Kics2 Bcap29 Polr1f Psmd1 Tnpo3 Acly Rrs1 Smarcc1
Eif5 Tomm5 Ncbp2 Gnpnat1 Sytl3 Acsl5 Pold2 Dnajc27 Trip13 Pphln1 Sec23ip Dctpp1 Mast2 Them6 Dpp9 Stip1 Tpp2 Ciart Spred2 Nup37 Trim27 Eif1ax Pde12 Mettl13 Pitrm1
Larp4 Noc3l Arcn1 Ppat Jpt2 Hdlbp Wipf1 Dipk2a Kars1 Ppif Cct6a Elmo1 Lman1 Mrpl12 Ptprs Mtfr1 Gfpt1 Mix23 Grwd1 Prmt5 Yrdc Nudt19 Pus1 Ddx47 Nup62
Cdk7 Cct7 Cebpz Smarca5 Strap Dhcr24 Wrnip1 Orc2 Gck Gtf2f2 Zpr1 Plk2 Psmd7 Arl1 Celf1 Taf5 Pdp1 Prdx3 Naa16 Ppan Rer1 Tgfb1 Api5 Knop1 Supt16
Pdcd5 Itih5 Lcp2 Nop16 Pes1 Btla Nrn1 Kpna3 Wdr55 Fbxo33 Abcb1b Ears2 Tpm1 Mtrex Abtb2 Ythdf1 Abhd17c Psen2 Ttc27 Ints14 Ltv1 Trmt11 Xbp1 Taf4b Rcc1l
Dbr1 Timm10 Hnrnpdl Ptger4 Dennd2d Slc35f2 Nadk Nup155 Dido1 Hsd17b7 Pum3 Fastkd1 Ube2o Mthfd1 Ywhae Malt1 Tgfbrap1 Tars1 Mtdh Mrpl19 Ptcd2 Rbbp7 Rnps1 Wdr77 Pip4k2b
Nup107 Cdc25a Slc3a2 Epb41 Senp3 Dnaja2 Mrps18b Pop1 C1qbp Rpf2 Mrpl42 Gsr Chrm4 Rpn1 Wdr5 Eri1 Erg28 P2ry12 Ranbp1 Dlst Ppm1g Coq5 Serbp1 Nle1 Uts2b
Tnf Ccnh Rbm15b Ecpas Atp13a3 Pwp2 Rrp9 Adsl Sh3rf1 Tfdp1 Cdv3 Nifk Hax1 Cad Nol8 M6pr Psma7 Ecd Gnl3l Dus2 Dna2 Dnajc21 Mrpl15 Wdr3 Srebf2
Naa50 Ppa2 Nfx1 Ddx31 Thoc3 Apex1 Cpsf2 Utp15 G3bp1 Txndc5 Gusb Rrp12 Ccnt1 Mrpl20 Noc4l Fbxw8 Ybx1 Cdk8 Uba6 Prkar2a Aars1 Nudcd3 Rcl1 Samm50 Sars1
Dock10 Fignl1 Ddx21 Syncrip Skic8 Ube2l3 Taf5l Nudt9 Eif4e Mybbp1a Mpp1 Exosc10 Chchd4 Phb1 Dnajc2 Septin2 Usp36 Dhx33 Ythdf2 Tulp3 Orc3 Pabpc4 Ndufaf4 Cinp Cand1
Ccdc86 Gsdme Irf4 U2af2 Wdr73 Pacsin2 Cyb5b Riok2 Mettl1 Agpat4 Nutf2 Cmtr2 Vegfa Atp2a2 Nol7 Hars1 Atic Nudcd1 Itprid2 Ppil1 Fasn Zmynd19 Tcerg1 Ints13 Got1
Lig3 Slc9a8 Cebpb Eprs1 Ogdh Afp Ahcyl1 Cep76 Tgs1 Tacc2 Paxbp1 Klf16 Kif5b Shmt2 Ino80e Denr Imp3 Xpo5 Lsg1 Pla2g12a Inka2 Ahctf1 Pus3 Sf3b3 Tgds
Add2 Tspan4 Klhl12 Tasl Ubxn2a Supv3l1 B3galnt2 Timm50 Exph5 Eif2s2 Polr2h Eif6 Cfdp1 Tnfaip8 Naa25 Ddx24 Rsl1d1 Agpat5 Atp5f1b Nip7 Slc16a6 Gzmb Yars1 Zfp106 Elp2
Cpsf3 Tprkb Ints11 Cd200 Hmbs Ppm1f Mrps5 Phgdh Ercc8 Otud6b Pik3cb Ddx51 Ebna1bp2 Tnfrsf4 Timcc Mthfd2 Tada2a Usp16 Cul1 Gspt1 Impdh1 Exosc1 Fam20a Rhobtb1 Pelo
Timm8a1 E2f6 Ppa1 Gar1 Btaf1 Cdc73 Usp7 Pde8a Eif3j1 Ahsa1 Set Bid Slamf6 Tgif2 Tbc1d13 Xpo4 Ankrd28 Top1mt Stk39 Pwp1 Noc2l Uck2 Polr3b Spint1 Cdc34
Sdad1 Usp10 Crls1 Bora Entpd6 Gtf2e1 Dhodh Rrp8 Mcu Rtel1 Eif4a3 Bysl Tarbp1 L2hgdh Slc20a1 Ubiad1 Prdm4 Imp4 Psat1 Gnl3 Prpf31 Slc7a3 Slc7a1 Grhl3 Cops7a Inpp5b
Twnk Acsl4 Acad9 Fbxo17 Larp1b Pigf Gpat4 Nol10 Enam Ube3c Simc1 Nom1 Uqcrq Dhx15 Tcp1 Synj2 Dnajc11 Atp6v1c1 Hspd1 Itk Ppip5k2 Lcp1 Trim37 Seh1l Rars1
Cluh Gtpbp4 Tra2b Ak2 Pfas Hsd17b12 Slc7a11 Zscan12 Heatr1 Psme3 Camkk2 Psmd11 Lsm12 Sf3a3 Ppp2ca Nucleolin Cstf1 Lamtor4 Drosha Tex30 Hspa4 Ptges3 Xrcc5 Haus6 Chlsn
Elovl6 Vps33a Urb1 Eftud2 Mrto4 Pus7 Ube2n Lrp11 Ccdc50 Txnrd1 Mafg Snrpd1 Pcbp1 Lzic Osm Riok1 Chchd1 Ift57 Mcm3 Slc1a5 Nup93 Slc39a8 Dph5 Sh3bp2 Mccc1
Nsun2 Ppp1r15b Tnip2 Nol9 Ccdc116 St3gal6 Chordc1 Ankrd27 Mgme1 Srm Gars1 Pnpt1 Morf4l2 Afg3l2 Ndufs1 Gart Baz1a Aldh18a1 Tsn Mrps7 Pycr1 Thumpd3 Zfp608 Ccnd2 Tmem109
Mief1 Nat10 Cst7 Mcm2 Lonp1 Nufip1 Stom Ddx27 Rpp14 Rpia Hacd1 Tmem97 St13 Coq2 Tut1 Rbm34 Pprc1 Pqbp1 Gcsh Fabp5 Nop58 Dusp7 Pgs1 Fkbp4 Gtpbp10
Qtman Timm17a Rheb Prorp Evi5 Nedd1 Cse1l Usp14 Exoc6 Alkbh5 Uqcrc1 Nus1 Rad23b Strbp Tmem170b Pkhd1l1 Ttpal Thumpd1 Suv39h2 Eif5a Hspa5 Prep Eea1 Npm3 Mettl16
Kti12 Tfap4 Gnpat Eif1ad Ythdc2 Ptcd3 Tex10 METTL2A Mrpl40 Rcc2 Ssbp1 Pcyt2 Sh3gl3 Mapk1ip1l Canx Kpnb1 Polr1b Znhit6 Kcnj8 Bdh1 Yeats2 Nt5dc2 Psmd12 Vps50 Blm Nup54
Dcaf12 Urb2 Dis3 Arpc2 Zc3h12d Eef1e1 Map2k4 Eif2b3 Agpat3 Pard6b Pitpnm2 Srsf2 Ydjc Bcl2 Pim3 Syde2 Cstf2 Coro1c Kcnk5 Psmd3 Cnksr3 Tnfsf8 Vars2 Etf1 Hsp90b1
Mid1ip1 Tasp1 Tdg Fdx2 Larp1 Myo9a Nudt5 Dimt1 Arhgdia Arl14ep Nrros Srsf10 Gnptab Gpn1 Pdf Septin11 Nmd3 Slc25a33 Cacybp Prpf3 Ube2i Prmt7 Tespa1 Shq1 Stard7
Frmd6 Brix1 Cct3 Selenoi Cdca7 Naf1 Nkain1 Lif Lonrf1 Rpusd2 Akt2 Eif4ebp1 Lipg Slc6a9 Nfix Rbfa Dlat Psma4 Hmgcs1 Xpot Odc1 Trmt6 Llph Eif4g1 Psmg1
Smyd2 Aqr Mims1 Cisd1 Eif2s1 Myc Slc25a32 Prelid2 Pdap1 Farsb Dkc1 Tsr1 Il2ra Zfp770 Hdgf Lyar Polr1a Rcc1 Mcrs1 Zzz3 Gnl2 Nup160 Ipo4 Parl Mybl2
Ghitm Polr2f Ankrd13b Abcf2 Slc16a1 Tns1 Pycr2 Rdh11 Rexo2 Eif3b Aimp2 Pisd Spryd7 Slc18a1 Psph Dnah11 Nop2 Atp6v1h Siah2 Srek1 Zdhhc3 Fev Far1 Bop1 Slc25a1
Rad23a Pfdn1 Rbm19 Tbrg4 Phf10 Polr1g Dctd Gapvd1 Ide Fkbp1a Pik3ca Foxk2 Tmem131l Grpel1 Hmgcr Mtrr Mphosph10 Pus7l Enpp4 Cyrib Eif4enif1 Hbs1l Mtap Naa15 Wdr36
Mrps18a Gstcd Slc12a2 Etv6 Galk1 Dennd3 Rmdn3 Nefh Psmg3 Ppp5c Kcnq5 Ddx18 ZNF280B Ywhag Gucy1b1 Hnrnpf Rps6kb1 Slc7a5 Shmt1 Xpo7 Lsm1 Utp11 Dcaf1 Ostn Fastkd2
Btk Hspbap1 Afg2a Pi4ka Klhdc2 Tomm70a Lrpprc Rad1 Pck2 Nolc1 Nxn Pdcd11 Rae1 Asns Hsph1 Uqcc6 Exosc2 Pfkp Bms1 Mrpl47 Bzw1 Mars1 Skic3 Rsl24d1 Mcrip2
Naa20 Pitpnb Gabarapl1 Jade3 Saysd1 Atf4 Atf1 Sqle Pfdn4 Cyb5r1 Utp20 Tfrc Rif1 Nutm1 Rars2 Zc3h7b Dars1 Icos Gfm2 Tmem154 Hspa9 Krr1 Rps27l Gps1 Ruvbl2
Slc2a1 Lpcat1 Lyrm1 Ube2q2 Psmc2 Tmem11 Fam133b Exosc7 Gtf2e2 Tent4b Ipo7 Tufm Srsf1 Eif4a1 Vac14 Hsp90aa1 Sinhcaf Emg1 Pdxk Wdr4 Lratd2 Rrp15 Ifrd2 Gfm1 Pdss1
Eef2k Lap3 Umps Osbpl8 Ssb Sfxn1 Diablo Abcf1 Ibtk Dcun1d5 Prpf19 Wdr43 Ehd4 Timmdc1 Enoph1 Sephs1 Fsaf1 Slc35a4 Hspbp1 Heatr3 Utp18 Ybx3 Cdk6 Ivns1abp Gemin5
Bzw2 Wdr75 Gpt2 Ipo11 Lsm7 Endog Aen Idh3a Afg2b Hif1a Rrp1b Srsf7 Fhl2 Ggta1 Utp6 Fam185a Nif3l1 Nfs1 Ubap2l Mthfd1l Nop14 Uspl1 Sms Ruvbl1 Thop1
Ftsj3 Ampd2 G6pdx Dot1l Prdm16 Ttc7b Iars1 Abce1 Hnrnpab Cwc22 Tpst1 Prag1 Cth Kpna1 Surf6 Ntmt1 Dnaja3 Acaca Pank3 Atp8b4 St3gal4 Farsa Clpp Snx8 Aifm1
Ppie Pdp2 Ipo5 Trnt1 Psmd2 Dtd1 Chst15 Izumo1r Pals2 Nop9 Pole4 Slmap

Down-regulated or lower (668):
Arhgap25 Gba1 Ccdc92 Ndufa6 C1qtnf6 Foxm1 Nsg2 Ngb APOBEC3H Paqr7 Akap8l Pnrc1 Il6ra Ppp1r13b Optn Grn Hacl1 Itgae Tst Fmo5 Odad1 Rgs10 Emp3 Dstyk Snx20
Zfp319 Unkl Ccr8 Sash3 Gnas Ap4m1 Atg2a Trpc4ap Cux1 B2m Cox4i1 Tapbp Eif3f Gnb2 Usp21 Arid5b Rara Ndufs2 Klhl24 Fbxl12 Gna13 Spsb1 Sesn3 Slc30a1 Rb1cc1
Stat5b Chd9 Rgs3 Ttbk2 Pan2 Slc4a8 Plekha2 Kctd2 Tceal9 Atp13a2 Cpox Cyba Wdtc1 Pbx2 Dipk1a Tcta Cdk19 Spsb3 Hsdl2 Fbxl8 Capn1 S1pr1 Cln6 Lrpap1 Cytip
Ccng2 Lag3 Arrb1 As3mt B3galt4 Arhgef39 Cxcr3 Cables1 Wdr6 Hid1 Ip6k1 Tmem59 Cd99l2 Pbxip1 Katna1 Skil Ccni Inpp5k Igbp1 Tmem50a Atosb Smad7 Aqp3 Flnb Prss16
Rasgrp3 Sdc4 Tsc22d1 Cd74 Gltp Pea15a Dpf2 Nop53 Gtf2ird1 Ccser2 Runx3 Rasl11b Pnrc2 Ddah2 Mpst Plekhb2 Sorl1 Cuedc1 Bfar Phlda1 Fuca1 Arhgef11 Fmnl3 Ctnna1 Tm2d2
Zfp445 Kifbp Thsd7b Fam241a Zmym2 Smim14 Use1 Smc4 Bin1 Cmtm7 Camkk1 Plin2 Edem1 Mturn Ppp1r16b Gramd1a Rcbtb2 B4galt1 HLA-DOA Ccr6 Tbc1d10c Pik3ip1 Npc1 Marcks Heca
Rgmb Klf13 St8sia1 Serinc3 Sema4f Slc46a3 Zfyve1 Ttc38 Cd101 Irf1 Lrig1 Nrbp1 Il17a Rab3d Phc2 Bcor Prex1 Unc119b Cxcr4 Bckdha Lonp2 Arl5c Cirbp Igflr1 Dapl1
Paqr4 Rps16 Nmrk1 Smpdl3a Ankrd12 Mta3 Grhl3 Armcx2 Uqcc3 Prkcz Rpl18a Emilin1 Suox Usf1 Cnppd1 Ckap2l Nr1d1 Plec Eif2ak3 Ahdc1 Slc27a1 Furin Abhd12 Wdr45 Fam234a
Znfx1 Sfxn3 Sit1 Tfdp2 Mif4gd Rps19 Txnip Eif3h Znrf1 Gm2a Tmie Spata6 SIAH1 Tbc1d14 Acss1 Ston1 Etfdh Usp28 Phf21a Kctd10 Fam53b Ptov1 Cripto Dhrs7 Crip1
Vim Acad11 Ncf4 Ccpg1 Eipr1 Klc4 Ubn1 Ssh1 Fam168a Tmem234 Ddx50 Atosa Ptms Ldlrad4 Snx13 Mark2 Cbx4 Il6st Tmbim6 Rpl7a Tcp11l2 Endou Slc25a45 Ciz1 Marveld1
Neurl3 Tbxa2r Scpep1 Xrcc1 Dyrk1b Cldnd1 Ostm1 Susd6 Mppe1 Slc49a4 Ostf1 Rbm42 Stat3 Abca1 Anxa4 Atp6v1d Cyfip1 Slc43a2 Abr Slco3a1 Ranbp10 Mxd1 Stk38 Gpr15 Ctsd
Lrch4 Ube2h Bmal1 Capn3 Irf2bpl Wdr7 Taf1d Coro1b Rfx5 Ctsb Sertad1 Gngt2 Cd96 Stat1 Retreg2 Rnf166 Slc25a12 Cd27 Slc44a1 Siae Hsd17b11 Fam78a H2az2 Ikzf2 Cdc42ep3
Prkacb Arl6ip1 Hsdl1 Tmem106b Acp3 Tesk1 Lsp1 Creb3 Il2rb Olfm2 Stx5a Tap1 Baiap3 Cxcr6 Arhgap27 Fam117b Pou6f1 Gigyf1 Togaram1 Tsc22d3 Necap2 Hdac6 Cirsr Ubl5 Crebrf
Ankrd50 Tmem184b Tnip1 Zfand6 Rnf215 Hip1r Ift80 Zfp523 Tcf7 Hvcn1 Cdc42bpb Coq8a Sqstm1 Chst12 Fryl Foxk1 Ikzf3 Fbxo25 Prr14 Tor4a Phyh Lpar6 Rnf114 Ust Nt5e
Rab27a Ccr7 Evl Fam3a Npas2 Fam174a Zdhhc20 Zkscan14 Eva1b Pcmtd2 Tspan2 Ipo9 Vamp8 Mxd4 Tax1bp1 Bcas3 Ctss N4bp2l1 Renbp Wls Mef2d Crot Bmf Msrb1 Frmd8
Cdkn2d Niban2 Mknk2 Slc12a7 Arhgap30 Birc2 Bcl11b Slc9a1 Traf6 Atg14 Chrnb1 Eef1a1 Ccdc28a Prkra Cyp19a1 Tlk1 Mylip Adam19 Plcg1 Hdac1 Prr5 Gabarap Mdp1 Ccndbp1 Nfic
Rnf167 Rps3 Rnf115 Lrrcc1 Pde4d Prr12 Wdr19 Fau Cyld Qsox1 Men1 Dcaf11 Zfand3 S1pr4 Cd247 Insl6 Txndc15 Gnai2 Cchcr1 Mief2 Gpr55 Arhgap24 Reep5 Map4k4 Usp19
Rfx2 Ech1 Rcn3 Wbp1 Klf2 Zbtb24 Nfkbil1 Akr1a1 Ip6k2 Maged1 Hectd3 Zbtb22 Timp2 Foxo1 Eef2 Sirt7 Pmepa1 Snx14 Itm2c Dcaf8 Atf7ip Ppp6r2 Herc3 Prkd2 Cd72
Rnf139 Rnf130 Kit Pdpn Kcnmb4 Klhl42 Cgrrf1 Taf8 Ift140 Ski Ifngr2 Rps18 Sumf1 Rora Rorc Arhgap31 Atg12 Foxn3 Kdelr1 Haao Tmem276 Yipf3 Ulk1 Wasf2 Slc16a5
Zfp467 Atraid Ypel5 Klhdc9 Tlr7 Gata3 Zscan2 Clcn4 Hexim2 Paip2 Btbd2 Tmem9 Dock8 Pts Pink1 Adgre5 Dapk2 Lgals3 Ypel3 Dnajb4 Itm2b Prrt1 Acvr2a Zkscan5 Prr11
Rab3ip Dnase1l1 Pik3r3 Tacc1 Cpt1a Cyth4 Pold4 Atp5pd Psap Rec8 Kansl1 Tmem19 Maf Nr1d2 Ctsw Chp1 Rack1 Tnfrsf13b Tbc1d10b Rbl2 Inpp5d Rps27a Map1lc3b Cyp1a1 Syt11
Glcci1 Gzf1 Zmynd8 Ifnar1 Pdcd4 Cdkn1b Capns1 Stk24 Tob1 Nicn1 Tmub2 Glmp Tax1bp3 Dlg4 Iffo1 Prr13 Abca7 Tonsl Pkig Ypel2 Egln2 Pakap Rpl13a Sbk1 Cbr1
Trp53inp1 Plp2 Natd1 Ctns Sugt1 Naga Arl2bp Frat1 Fmnl1 Cd8b1 Ptgfrn Lancl2 Kcnn4 Eci2 Arfgap3 Sema4b Cnot6l Nudt22 Cd164 Tmem127 Cerk Qars1 Arl6ip5 Hmg20b Iftap
Ucp2 Rps14 Pdk2 Nudt18 Ifngr1 Hmg20a Golph3l Rhoh Ifnar2 Maged2 Bad Gramd2b Calcoco1 Khk E2f2 Atp2b4 Crtc3 Lipa Ninj1 Spata13 Slc25a20 Ddit4 Btd Anp32a Hacl2
Rab5b Bex3 Fbxl20 Tbc1d4 Grina Ghrh Ripor3 Kdm4a Psmb10 ZNF358 Ccdc34 Serpini1 Sdf2 Trim59 Abi3 B4galt7 Kctd14 Rnf31 Ahnak Hbp1 Card11 Trat1 Il7r Dennd4b Plod1
Mgst3 Zfyve28 Prc1 Cpne3 Dok1 Art4 Laptm5 Fam124b Fbxo32 Arhgap39 Mroh1 Pias3 Lztfl1 Tgfbr2 Cd79b Ing4 Dctn4 Myl12b Lamc3 Hdhd5 Pdlim2 Tns4 Bcl9l Capg Crk Slc66a3
Nmb Arap1 Lxn Narf Eno3 Sh2b1 Tsc22d4 Vmac Rab2b Ldlrap1 Tgfbr1 Mapk3 Prkch Rnasek Lars2 Maf1 Btg2
